Set: Genes Changed By HSP90 Inhibitor In Quadriceps Of WT Mice GSE95602
Species: Homo sapiens
Database: Enrichr library HDSigDB Human 2021
Study: GSE95602
Set type: gene signatures collected for Huntington's disease research
Resource: https://www.hdinhd.org/

Genes (150):
ADGRA2, ADGRG4, AHSA1, AHSA2P, ALDH3A2, ANGPT4, ANKRD34A, ARHGAP28, ATAD2, BAG3, BFAR, BPIFA2, C1QL4, CACYBP, CCDC117, CCDC15, CCR10, CCT3, CCT6A, CCT7, CD300C, CDCP1, CHORDC1, CHRM4, CNDP1,
CNPY4, CTR9, CYBC1, DEDD2, DENND5B, DGKK, DLG2, DLK2, DLL1, DNAJA1, DNAJB1, DNAJB4, DSG2, DUSP15, F7, FAR2, FGF23, FHOD1, FKBP4, FRG2, FRG2B, FRG2C, FUBP1, GABRB2, GAS1,
GBP1, GBP2, GBP3, GDF6, GDPD4, GIPR, GPRASP1, GSC, GULOP, GZMM, HEATR5A, HERC4, HMGN3, HMOX1, HNF1A, HRK, HSP90AA1, HSP90AA4P, HSP90AB1, HSP90AB3P, HSPA1A, HSPA1B, HSPA1L, HSPA4L, HSPB1,
HSPD1, HSPE1, HSPH1, IGDCC3, IL36B, IL5, ITGB2, JMJD6, KLHDC9, LIN7B, LRAT, LRFN4, MBOAT7, MEST, MGAT5B, MRPS6, MYO1D, NLE1, NPAS3, NPPC, NRK, OR5M11, P4HA1, PARP9, PHLDA1,
PHLDA2, PLEKHF2, PLEKHO2, PLEKHS1, PLOD1, POLR3E, PTBP1, PTGES3, RFPL1, RFPL2, RFPL3, RFPL4A, RFPL4AL1, RPL36A, RPL36AL, SCAMP3, SERINC3, SERPINH1, SHF, SIGLEC10, SIGLEC11, SIGLEC16, SLC29A3, SLC5A3, SNRNP25,
SOWAHA, SPHK2, ST13, ST13P4, ST13P5, STIP1, SWT1, TBX15, TBXT, TIMP4, TMED8, TMEM33, TMPRSS11E, TRIB1, TRPV6, UBQLN1, UMPS, UNC45B, XK, ZBED3, ZFAND2A, ZFP90, ZNF316, ZNF846, ZNFX1
